Organism: Homo sapiens
Source: Harmonizome dataset LINCS L1000 CMAP CRISPR Knockout Consensus Signatures
Set type: gene perturbation
Association: gene-gene associations by differential expression of gene A following perturbation of gene B
Measurement: gene expression by L1000 assay

Increased expression (250):
IGFBP5, EIF2S3, TFF1, EIF5A, S100A9, GJA1, CFD, IFI6, CASP2, ADIRF, CRIP1, CD200, SLPI, LMO2, CA12, LTF, DDAH2, SCGB1D2, LEF1, SPARCL1, CA2, TFF3, CSTA, S100A8, RGS5,
CSRP2, PFKFB3, NTRK2, CLDN7, G0S2, SFRP1, CDC42, ADAMTS1, EEF1A2, PPP3CA, NUTF2, PCOLCE, CEACAM6, HSPB8, TMT1A, WFDC2, NELL1, LCN2, LCP1, PRAME, PDZRN3, STC1, GREB1, S100A7, HIRA,
LMNB1, TBX3, TRH, TACSTD2, PDE4B, IL1RN, SCGB2A1, MGP, HNRNPL, CANX, FABP4, PLP2, SCGB2A2, HOXC6, BHLHE41, CRABP2, SERPINB5, CD93, ELANE, SSPN, FKBP4, DNAJA3, ARNT2, ANO1, COL14A1,
JUP, CXCL8, DHRS3, TSPAN7, IGFBP2, ETS1, RBBP4, SCD5, OXA1L, CDC42SE1, CTNNB1, COL6A1, STT3A, MAB21L2, EMP1, PDGFRA, GRB7, RAB25, COL15A1, DAXX, FAM171A1, PITX1, RIN2, NFIB, CRNN,
BANK1, OPHN1, MAOB, PLPP3, RPS6KA2, RAPGEF5, TPPP3, EHF, WNT5A, RARRES1, PMP22, CPE, KRT13, PRKAR2B, ZNF652, RFX5, KLK10, RNF167, ANXA6, PDIA3, AHNAK, MECOM, FMOD, SRGN, GPD1L,
SERPINB1, RAI2, GPM6B, BACE1, DEFB1, TFAP2C, GULP1, CSGALNACT1, PI3, RHCG, TPM2, OLFM1, GUSBP3, MAP4K4, CLU, ESPL1, CYBB, ITIH5, AREG, MUC5B, ZFPM2, SYNM, ALDH1A2, EPCAM, RAB13,
HNRNPA1, PDE2A, CCP110, CD9, CS, GPX1, RFC5, TMEM47, AGR2, GSTM3, SELE, SLC12A2, GSTK1, TMBIM6, CXCL1, SAP30, EMP2, TBC1D9, EGR1, HGF, GLUL, RNASET2, TFRC, SAT1, PGD,
PDIA4, PDE10A, KRT19, ISYNA1, PTCH1, PEG3, DLD, CD83, WSB1, PBX2P1, MFAP4, SSR3, ZW10, CRABP1, SLC25A37, DHTKD1, MAF, GLTP, PAX5, IFI27, STK39, VWF, PSCA, KRT15, OGN,
FGFR2, PPARG, UTP14A, PIP, FBXO21, MPO, SNHG32, C3, ATAD2, PODXL, CENPE, GATM, LIMCH1, CHPT1, HNRNPA0, GPRC5A, ATP5F1B, C14orf132, MKNK2, PFKP, SERPINB9, CARHSP1, MNDA, FKBP5, DAZAP2,
PSMD2, CARMIL1, DNAJB4, FOXF1, IRF8, ESYT1, MMP7, FA2H, IK, GREM1, CNN3, KCTD12, RGS4, CCL2, NOTCH3, G3BP1, MSMB, CLEC11A, ESR1, NEBL, MDK, FRZB, TMPRSS11D, MAGEA3, SERINC5

Decreased expression (250):
TXNDC9 DAPK1 GLS TRIB3 YTHDF1 IL32 ANKRD10 AKR1C2 CPVL LAPTM4B TDO2 RPS4Y1 MICAL2 ADGRE1 PHACTR2 CADM1 STK10 KLF10 PIEZO2 IL13RA2 NECTIN3 PLXNC1 AKR1C1 GGH CALB1
CD59 PPP2R5E LY96 CASP10 AK4 TENM1 GSAP SMPDL3A LSM5 TIMP3 PDGFC ORC4 TNFRSF17 PDLIM7 FAM30A NUDT11 C1QB CHN2 NKX2-1 CXCL9 DNAJC15 CCN3 MSRB1 APOC2 RBM3
FMO5 RTN2 PON3 POLR1D TLK2 CMAHP MICU2 PLS3 SLC25A13 SULT2A1 CPB2 BEX3 FABP1 NDFIP1 PSMD10 PTPRZ1 HCLS1 ITGA3 PGC CEMIP CD4 ALB PAWR ALG13 SLC25A14
RBPMS MBL2 H1-2 PTPRK CRYM AIM2 LSM7 PNMA2 SUN1 CTH ACSL4 APOC1 COPS7A SPINK1 SULT1C2 FOSL1 ABCB1 COG2 MFAP5 GPNMB NOX4 MED13 C1QTNF3 IGF2BP3 CTNND1
H2BC12 SPEN CDCA4 KRAS RGN CXCL14 NAPA CHST2 C9 CREB1 PTPRD TLN1 SDHAF3 MERTK GSPT2 PPIE PHLDA2 STEAP3 SELENOP BAG2 SGPP1 TARBP1 ARHGDIB CITED1 UGT2B17
GNA11 RAB32 RAD21 GAPDH C1QA UBE2E3 ATP13A3 LYN OGFOD3 PBX3 TMEM126B SLC22A3 ACE2 MCTP2 CCL20 TSPAN4 PAH PIN1 NEDD9 NUCB1 BCAS3 HDGFL3 DENND1B NIBAN1 HOMER3
RTL8C PTRH2 PCSK1N AGRN DHDDS CXCL10 SF3A2 CFHR4 ANKRD49 RNF128 HNMT ITIH2 KRT20 DPP4 SERPINA7 MARCKS RGS20 PCCB ING3 NR1H2 CBX3 TCEAL9 PRKCZ FST ACTN1
DRAM1 NEFH COMP LEPROT AMACR SPATS2L NELL2 SERPIND1 CLCA1 MFNG ABCA5 HSD17B6 ITGAV MNAT1 CDO1 IFITM2 TIMM9 NEK7 UGT2A3 TACO1 ARMCX5 ZFAND5 NCKAP1 IFITM1 LCP2
LRRC59 GPX2 ARL5A PRMT3 SLC2A2 AKR1C3 SPOCK1 FZD5 TANK VOPP1 ALDH8A1 ACSL1 SMCO4 ACP6 DIPK1A NAMPT UXS1 DGUOK CDH18 USP32P2 PSMC6 CD8A THOC7 PDE4A NSMAF
UFM1 TIMM22 TMEM176B SOCS2 MYL12B NT5DC2 SLC38A4 IL6R SCO2 PSPH ABCC10 SNX7 IL1A LGR4 SIRT3 CD48 ECHDC2 NAT1 MSN FOXG1 RFC2 OXTR EIF3B IPO5 AHI1

Gene set: STK11
serine/threonine kinase 11. This gene, which encodes a member of the serine/threonine kinase family, regulates cell polarity and functions as a tumor suppressor. Mutations in this gene have been associated with Peutz-Jeghers syndrome, an autosomal dominant disorder characterized by the growth of polyps in the gastrointestinal tract, pigmented macules on the skin and mouth, and other neoplasms. Alternate transcriptional splice variants of this gene have been observed but have not been thoroughly characterized. [provided by RefSeq, Jul 2008] (NCBI Entrez Gene Database, 6794)
Link: https://ncbi.nlm.nih.gov/gene/6794
